Organism: Homo sapiens
Source: Harmonizome dataset LINCS L1000 CMAP Signatures of Differentially Expressed Genes for Small Molecules
Set type: small molecule perturbation
Association: gene-small molecule associations by differential expression of gene following small molecule perturbation
Measurement: gene expression by L1000 assay

Increased expression (72):
- 1060P11.3
- ABCB6 (ATP binding cassette subfamily B member 6 (LAN blood group))
- ACP5 (acid phosphatase 5, tartrate resistant)
- ADM (adrenomedullin)
- ALDOA (aldolase, fructose-bisphosphate A)
- AREG (amphiregulin)
- ATF3 (activating transcription factor 3)
- BNIP3 (BCL2 interacting protein 3)
- BNIP3L (BCL2 interacting protein 3 like)
- CLU (clusterin)
- COL2A1 (collagen type II alpha 1 chain)
- CXCL8 (C-X-C motif chemokine ligand 8)
- DDIT4 (DNA damage inducible transcript 4)
- DKK1 (dickkopf Wnt signaling pathway inhibitor 1)
- DNAJB1 (DnaJ heat shock protein family (Hsp40) member B1)
- DUSP5 (dual specificity phosphatase 5)
- E2F2 (E2F transcription factor 2)
- ENO2 (enolase 2)
- ENPP1 (ectonucleotide pyrophosphatase/phosphodiesterase 1)
- FGFR3 (fibroblast growth factor receptor 3)
- FOSB (FosB proto-oncogene, AP-1 transcription factor subunit)
- FOSL1 (FOS like 1, AP-1 transcription factor subunit)
- FTH1 (ferritin heavy chain 1)
- GDF15 (growth differentiation factor 15)
- GEM (GTP binding protein overexpressed in skeletal muscle)
- GLUL (glutamate-ammonia ligase)
- HBEGF (heparin binding EGF like growth factor)
- HK2 (hexokinase 2)
- HMOX1 (heme oxygenase 1)
- HSPA6 (heat shock protein family A (Hsp70) member 6)
- HSPB8 (heat shock protein family B (small) member 8)
- IER3 (immediate early response 3)
- ITPR3 (inositol 1,4,5-trisphosphate receptor type 3)
- KCNJ16 (potassium inwardly rectifying channel subfamily J member 16)
- KLF4 (KLF transcription factor 4)
- KRT6A (keratin 6A)
- MAFF (MAF bZIP transcription factor F)
- MALL (mal, T cell differentiation protein like)
- ME1 (malic enzyme 1)
- MGP (matrix Gla protein)
- MMP12 (matrix metallopeptidase 12)
- MUC5B (mucin 5B, oligomeric mucus/gel-forming)
- NFKBIA (NFKB inhibitor alpha)
- NKX3-1 (NK3 homeobox 1)
- NQO1 (NAD(P)H quinone dehydrogenase 1)
- NR4A2 (nuclear receptor subfamily 4 group A member 2)
- P4HA2 (prolyl 4-hydroxylase subunit alpha 2)
- PEG3 (paternally expressed 3)
- PENK (proenkephalin)
- PER1 (period circadian regulator 1)
- PHLDA1 (pleckstrin homology like domain family A member 1)
- PHLDA2 (pleckstrin homology like domain family A member 2)
- PLAT (plasminogen activator, tissue type)
- PLAUR (plasminogen activator, urokinase receptor)
- PLOD2 (procollagen-lysine,2-oxoglutarate 5-dioxygenase 2)
- PMAIP1 (phorbol-12-myristate-13-acetate-induced protein 1)
- PPP1R15A (protein phosphatase 1 regulatory subunit 15A)
- PTGS2 (prostaglandin-endoperoxide synthase 2)
- RNMT (RNA guanine-7 methyltransferase)
- RPS4Y1 (ribosomal protein S4 Y-linked 1)
- SCRG1 (stimulator of chondrogenesis 1)
- SERPINA1 (serpin family A member 1)
- SIK1 (salt inducible kinase 1)
- SLC2A1 (solute carrier family 2 member 1)
- SLC2A3 (solute carrier family 2 member 3)
- STC1 (stanniocalcin 1)
- SYNJ2 (synaptojanin 2)
- TNC (tenascin C)
- TNFAIP3 (TNF alpha induced protein 3)
- TXNRD1 (thioredoxin reductase 1)
- UST (uronyl 2-sulfotransferase)
- ZFP36 (ZFP36 zinc finger CCCH-type)

Decreased expression (20):
DEPP1, HLA-DQA1, CRYBG1, SCGB2A2, RIN2, MECOM, TUBA1A, LGALS4, RFTN1, FABP4, CX3CR1, IQGAP1, XIST, SERPING1, MRPL15, UCP2, TSPAN12, A2M, NUAK1, MEIS2

Gene list: BRD-A36275421_MW-ras12_RMUGS_6.0_h_10.0_um
